Set: Cftr OE mouse GSE4512 sample 1036
Species: Mus musculus
Database: Enrichr library Gene Perturbations from GEO
Study: GSE4512
Set type: genes differentially expressed after knockdown, knockout, mutation or overexpression of the named gene
Resource: http://www.ncbi.nlm.nih.gov/geo/

Up-regulated or higher (273):
Abhd14b, Acadvl, Ace, Actn4, Acvrl1, Adgre5, Adipor2, Ager, Agpat5, Ahnak, Akr1c14, Alas2, Aldh1a1, Amfr, Ankrd33b, Anp32b, Ap3d1, Api5, Aqp1, Arhgef18, Arpc2, Atp5f1b, Atp5mf, Atp5mj, AU020206,
AU021092, Bag3, BC094435, Bgn, Bmp4, Bmp6, Bpgm, C3, C4b, Capns1, Ccl5, Cd74, Cd9, Cd99, Cdo1, Cept1, Cfap141, Chchd2, Chil3, Clic3, Cltc, Cox4i1, Cox6a1, Cox6c, Cst3,
Ctsh, Cyp2b10, Dennd5a, Dnaja1, Dnajb1, Dnajb9, Dock9, Dpt, Eef1a1, Eif3b, Eif3d, Eif3f, Emp2, Epas1, Ephx1, Ero1a, Fau, Fbxw8, Fhl1, Fkbp5, Fmo2, Fn1, Gabarapl1, Gdpd3, Ghitm,
Glul, Gm10335, Gm10709, Gm11702, Gm12508, Gm13430, Gm16374, Gm5805, Gm7334, Gpx1, Gpx3, Gpx4, Gsta3, Gstp1, H2-Aa, H2-Ab1, H2-Q7, H2-T23, Hexa, Hopx, Hp, Hsd11b1, Hsp90aa1, Hsp90ab1, Hspa1a,
Hspa1b, Hspa8, Hspb1, Hspd1, Hsph1, Dap, Icam2, Ifitm1, Ifitm3, Igfbp5, Igfbp6, Igh-VJ558, Igkv6-23, Igkv8-30, Il10rb, Irf1, Iscu, Jchain, Kank3, Klf15, Klf9, Kxd1, Lamp1, Larp4b, Lims2,
LOC100044627, LOC630855, Lyz2, Mapk3, Marchf2, Mgp, Mknk2, Mtch1, Muc1, Myl12a, Myl6, Myo1b, Naca, Ndufa3, Neat1, Nme2, Npc2, Nptn, Nsfl1c, Oaz1-ps, Ogn, Id3, Pabpc1, Pcnp, Pcolce2,
Pdcd10, Pdpn, Pecam1, Pfn1, Plac9, Plekhb2, Plpp3, Polr2k, Prdx5, Prdx6, Prrc2a, Psma2, Psmc3, Ptms, Pmp22, Tns1, Rab5a, Rack1, Ramp2, Rcn2, Rela, Retnla, Rnasek, Rpl10, Rpl12,
Rpl13, Rpl13a, Rpl14, Rpl17-ps10, Rpl17-ps9, Rpl19, Rpl23, Rpl23a, Rpl26, Rpl27a, Rpl28, Rpl31-ps12, Rpl34, Rpl36, Rpl36a, Rpl37a, Rpl38, Rpl39, Rpl4, Rpl41, Rpl6, Rpl7, Rpl7a, Rpl9, Rplp0,
Rplp1, Rplp2, Rps10, Rps11, Rps15, Rps17, Rps23, Rps25, Rps27rt, Rps29, Rps3, Rps3a1, Rps5, Rps8, Rps9, Rras, Rsrp1, Saraf, Scgb3a1, Scube2, Sec61g, Selenbp1, Selenof, Sema3c, Septin4,
Sftpd, Sgms1, Spp1, Slc22a23, Slc34a2, Slc38a2, Slc43a3, Smad6, Smad7, Snrnp27, Sox18, Sparc, Sparcl1, Spon1, Sppl3, Srsf5, Stard8, Sult1a1, TAZ, Tcf21, Tek, Tent5c, Thsd1, Tmbim1, Tmbim6,
Tmcc2, Tmem131, Tmem205, Tmem50b, Tor4a, Tpst2, Trf, Trim28, Tsc22d1, Tsc22d3, Tspan4, Txnip, U2af2, Ubc, Ucp2, Uimc1, Uqcr11, Uqcrh, Vdac1, Vkorc1, Vps26a, Vps28, Wasf2

Down-regulated or lower (327):
Gnai2, Csf3r, Col4a1, Rtn4, Ifit3, Dram1, Gm20777, Lasp1, Tyrobp, Ptges3, Srgn, Nfkbia, Ssr3, Dnajc8, Sav1, Prkar1a, Cav2, Itgb2, Bcam, Tmem100, Acer2, Adrb1, Nhsl3, Methig1, Gsn,
Tceal9, Selenot, Gnb1, Snx3, Abracl, Ctss, Il1b, Rps6-ps4, Pdia3, Dusp1, Dazap2, Ear12, Csrp1, Ebag9, Ppia, Atp6ap2, Aplnr, Slain2, Akap12, Hint2, Cxcr4, Scgb1a1, Adamts1, Tbca, GM20253,
Atp6v0c, Elovl1, Ddost, AY036118, Tgfb1, Cystm1, Cav1, GM3601, Sf3b3, Agrn, Arhgef12, Tagln2, Fosb, Leprot, Gstm2, Antxr2, Cd36, Iigp1, Sat1, Anxa3, Hdac1, Cyp4b1, Pakap, Dynll1, Ppid,
Junb, Lamtor1, Shisa5, Vdac2, Tuba1b, Wnk1, Xbp1, Selenop, BC031181, Hp1bp3, Pex7, Oasl2, Scd1, Cr1l, Acta2, Msrb1, Gng5, Serpinb6b, Fth1, Zfp36, Egr1, Ddx17, Higd2a, S100a8, Sgk1,
1200015M12Rik, Tcl1b3, Vbp1, Rap1a, Chmp4b, Tmsb4x, Psap, Plk2, Ier2, Bri3, Stk17b, Etfa, Ly6a, Ctsc, Fam174b, Uqcrb, Slc44a2, Rhob, Rps4x, Hs2st1, Psenen, Dusp6, Cnppd1, Hbb-b1, Kdelr2,
Prx, M6pr, Scn7a, Wfdc2, Mxra8, Tpm4, Pigs, Ear3, Prkag1, Nol6, Rabac1, Ubald1, Zeb1, Cdh5, Gm6402, Adnp, Cxcl15, 1200016E24RIK, Hba-a2, RAB1, Rheb, Cbfb, Napsa, Vim, Hnrnpa3,
Gm8225, Akr1a1, Errfi1, Psmb2, Itm2b, Hpf1, Cstf3, Mia2, Rbx1, Myh9, Ppp1ca, Hnrnpab, Atp5mc3, Ftl1, Cyp2s1, Cebpd, Cox8c, Crip1, Sh3bgrl, Pilrb1, Rab8a, Ywhab, Tma7, Usp18, Rere,
Pea15a, Ackr3, Sec24c, Lpcat1, Sftpb, Klf4, Ccnd1, Oaz1, Nr4a1, Ear2, Jund, Snrpb, Cd93, Vamp8, Lsp1, Gm3150, Col3a1, Tmem176b, Pacsin2, Gm4076, Tgfb1i1, Uba1, Col4a2, Rps16-ps2, Tmt1a,
Mfge8, Rpl35a, Cnbp, Rp9, Hax1, Papss1, Per1, Ctnnb1, Rpl31-ps17, Rgs2, LOC100504949, Parp12, Thbs1, Calr, B230219D22Rik, Cbr2, Scgb3a2, Kdr, Usp5, Hnrnpk, Ppp2r1a, Rbms1, Ankrd1, Cdh1, Pltp,
Mrfap1, Fos, LOC100503721, Tgtp1, Actb, Morf4l1, Marveld1, Gbp7, Pls3, S100a9, Klf2, Erh, Rps14, Irf7, Dcxr, Ccn2, Tuba1a, Map4k3, Ccn1, Rps27a, GM19558, Macroh2a1, Ier3, Dennd2b, Ifi27l2a,
Sftpc, Alox5ap, Gas6, Calm1, Coxfa4, Sesn3, Ppfibp2, Plekha1, Ifitm2, Rtp4, Ifit1, Spry1, Krt8, S100a6, Ugt1a10, Ywhaz, Prmt2, Cnih1, Jun, Arid1a, Ywhae, Fmo1, Ly6c1, S100a11, Calcrl,
Ssna1, Oaz2, Ctnnd1, Gyg1, Fam162a, Cyrib, Scel, 3930401B19Rik, Morf4l1-ps1, Matr3, Prdx1, Slc48a1, Plac8, Ubb-ps, Atp5me, Actn1, Rhoq, Oas1a, Ptma, Tcim, Malat1, Cdc42, Por, Actg1, H3f3b,
Cd300ld, Serinc3, Tm4sf1, Hspa5, Ctbp1, Ets1, D530037H12Rik, Ccl21a, S100a16, Btg2, Tspan13, Crip2, Fis1, Arhgef1, Lgals3bp, Clic4, Cebpb, Dctn2, Paip2, Cat, Sftpa1, Dag1, Atf3, Ccz1, Gm12191,
Nutf2-ps1, Icam1
